Organism: Homo sapiens
Source: Enrichr library Diabetes Perturbations GEO 2022
Set type: genes differentially expressed in disease samples or models against controls
Resource: https://appyters.maayanlab.cloud/#/Gene_Expression_T2D_Signatures

Up-regulated or higher (162):
SKOR2, RAG1, F2, SMCO2, WDR72, TFAP2D, SH3RF2, SPATA18, KIF12, CYP2R1, PLA2G2F, LRRC10B, POU2F3, ADORA2A, POU4F1, EPX, CCR6, ABCB5, PLA2G4E, ROBO3, TSPAN10, GPR151, SERPINB13, FAM24A, TRIM10,
LBP, PPP1R1B, CXCL5, MAGEB3, EOMES, PHLDA2, ANO2, CDH26, SELL, TFAP2B, CALML4, CLDN2, QPRT, DUOX2, LGALS12, EGR4, CLRN2, LRRC36, ADCY10, LY6G6C, CD4, BPIFC, EVX2, OCA2, SPP2,
ZP3, ANGPTL8, DUOXA1, GLIPR1L1, SIX1, ZBED6, TNN, AQP1, MYO7A, GPR18, KRT9, ANKRD63, SLC44A4, SCN10A, CRYM, LNP1, IMPG1, KCNJ13, LOXL4, LY6D, TBX22, GLB1L3, NPPB, TEKT3, PRR32,
TMEM52B, KDM8, GPR88, SPATA25, KCNE2, TCF21, TRIML2, GSC2, FFAR3, APOM, CXCL13, DMRT3, NKG7, ABCA4, BLK, UCN, SLC4A5, APOA4, SOST, AGBL1, CYSRT1, LHB, MSX1, C1QTNF3, ACKR2,
IKZF3, MBL2, BHMT, GBX1, CD96, KL, DRD1, ACTBL2, AQP3, SULT6B1, HTRA4, ESRP2, TTR, SLC6A4, MRAP, EGR2, SH2D2A, HOXB4, FAM47E, GCOM1, CHRNE, LDLRAD2, SERPINB11, FOXG1, SLC30A8,
SPIB, TROAP, GPR174, SOSTDC1, TMEM171, BEST2, MFRP, TMEM184A, F5, WFDC2, SLC26A9, ZSCAN10, CD163L1, TAT, IGFN1, SLN, FOLR1, CAPN13, EGR3, APOF, LKAAEAR1, GPRC5D, GPR142, MUSK, TSNAXIP1,
ORM2, NPAS4, VPREB1, CCDC150, DSC1, SYTL3, WDR86, CHRNA10, MEI1, FSHB, SH2B1, TCFL5

Down-regulated or lower (149):
- ACCSL (1-aminocyclopropane-1-carboxylate synthase homolog (inactive) like)
- ADIPOQ (adiponectin, C1Q and collagen domain containing)
- ADPRHL1 (ADP-ribosylhydrolase like 1)
- AHCY (adenosylhomocysteinase)
- ALLC (allantoicase)
- AQP2 (aquaporin 2)
- ARHGAP40 (Rho GTPase activating protein 40)
- ARL11 (ARF like GTPase 11)
- ARL14EPL (ARF like GTPase 14 effector protein like)
- ART5 (ADP-ribosyltransferase 5)
- ASCL3 (achaete-scute family bHLH transcription factor 3)
- ATP12A (ATPase H+/K+ transporting non-gastric alpha2 subunit)
- ATP6V1E2 (ATPase H+ transporting V1 subunit E2)
- ATP6V1G3 (ATPase H+ transporting V1 subunit G3)
- BARX1 (BARX homeobox 1)
- BATF2 (basic leucine zipper ATF-like transcription factor 2)
- BGLAP (bone gamma-carboxyglutamate protein)
- BHLHA15 (basic helix-loop-helix family member a15)
- BMP8A (bone morphogenetic protein 8a)
- C5AR1 (complement C5a receptor 1)
- CCER1 (coiled-coil glutamate rich protein 1)
- CCL1 (C-C motif chemokine ligand 1)
- CCL2 (C-C motif chemokine ligand 2)
- CCL4 (C-C motif chemokine ligand 4)
- CD101 (CD101 molecule)
- CD200R1 (CD200 receptor 1)
- CDC20B (cell division cycle 20B)
- CLCNKB (chloride voltage-gated channel Kb)
- CLDN15 (claudin 15)
- CLDN4 (claudin 4)
- CLEC1B (C-type lectin domain family 1 member B)
- CLHC1 (clathrin heavy chain linker domain containing 1)
- COA4 (cytochrome c oxidase assembly factor 4 homolog)
- CPB2 (carboxypeptidase B2)
- CPLX4 (complexin 4)
- CPN2 (carboxypeptidase N subunit 2)
- CSN1S1 (casein alpha s1)
- CSRP3 (cysteine and glycine rich protein 3)
- CST7 (cystatin F)
- CYP1A1 (cytochrome P450 family 1 subfamily A member 1)
- DBX1 (developing brain homeobox 1)
- DCDC2C (doublecortin domain containing 2C)
- DDX4 (DEAD-box helicase 4)
- DHRS7C (dehydrogenase/reductase 7C)
- DPEP1 (dipeptidase 1)
- DPPA2 (developmental pluripotency associated 2)
- DUOX1 (dual oxidase 1)
- EFCAB9 (EF-hand calcium binding domain 9)
- ELOVL3 (ELOVL fatty acid elongase 3)
- ERLN (endoregulin)
- FAM151A (family with sequence similarity 151 member A)
- FETUB (fetuin B)
- FOXI2 (forkhead box I2)
- GJA10 (gap junction protein alpha 10)
- GNGT1 (G protein subunit gamma transducin 1)
- GOLT1A (golgi transport 1A)
- GPHA2 (glycoprotein hormone subunit alpha 2)
- GPR141 (G protein-coupled receptor 141)
- GRXCR2 (glutaredoxin and cysteine rich domain containing 2)
- GYPA (glycophorin A (MNS blood group))
- HIGD1C (HIG1 hypoxia inducible domain family member 1C)
- HOXA5 (homeobox A5)
- HOXB5 (homeobox B5)
- HSD17B13 (hydroxysteroid 17-beta dehydrogenase 13)
- IGFLR1 (IGF like family receptor 1)
- IL1RN (interleukin 1 receptor antagonist)
- IL7R (interleukin 7 receptor)
- INHBE (inhibin subunit beta E)
- IQCF3 (IQ motif containing F3)
- IQCF5 (IQ motif containing F5)
- KCNV2 (potassium voltage-gated channel modifier subfamily V member 2)
- KCTD19 (potassium channel tetramerization domain containing 19)
- KDF1 (keratinocyte differentiation factor 1)
- KIF18B (kinesin family member 18B)
- KIF2B (kinesin family member 2B)
- KLRB1 (killer cell lectin like receptor B1)
- KRT5 (keratin 5)
- LCN2 (lipocalin 2)
- LDHC (lactate dehydrogenase C)
- LENEP (lens epithelial protein)
- LRG1 (leucine rich alpha-2-glycoprotein 1)
- LRIT1 (leucine rich repeat, Ig-like and transmembrane domains 1)
- LRR1 (leucine rich repeat protein 1)
- LRRC25 (leucine rich repeat containing 25)
- LTA (lymphotoxin alpha)
- MNDA (myeloid cell nuclear differentiation antigen)
- MOGAT2 (monoacylglycerol O-acyltransferase 2)
- MS4A3 (membrane spanning 4-domains A3)
- MSR1 (macrophage scavenger receptor 1)
- MSTN (myostatin)
- MYBPC3 (myosin binding protein C3)
- MYL1 (myosin light chain 1)
- NIPAL1 (NIPA like domain containing 1)
- NLRC5 (NLR family CARD domain containing 5)
- NMRK2 (nicotinamide riboside kinase 2)
- OAS3 (2'-5'-oligoadenylate synthetase 3)
- ODF1 (outer dense fiber of sperm tails 1)
- P2RX1 (purinergic receptor P2X 1)
- PATL2 (PAT1 homolog 2)
- PLAC8 (placenta associated 8)
- PMP2 (peripheral myelin protein 2)
- PNMT (phenylethanolamine N-methyltransferase)
- PON1 (paraoxonase 1)
- PPP1R3A (protein phosphatase 1 regulatory subunit 3A)
- PRAP1 (proline rich acidic protein 1)
- PRM2 (protamine 2)
- PRSS8 (serine protease 8)
- PSCA (prostate stem cell antigen)
- PTGDR2 (prostaglandin D2 receptor 2)
- PTH2 (parathyroid hormone 2)
- PYHIN1 (pyrin and HIN domain family member 1)
- REG4 (regenerating family member 4)
- RNF183 (ring finger protein 183)
- S100A8 (S100 calcium binding protein A8)
- SACK1C (scaffolding CK1 anchoring protein C)
- SATL1 (spermidine/spermine N1-acetyl transferase like 1)
- SCN4A (sodium voltage-gated channel alpha subunit 4)
- SKA1 (spindle and kinetochore associated complex subunit 1)
- SLC10A6 (solute carrier family 10 member 6)
- SLC25A31 (solute carrier family 25 member 31)
- SLC38A11 (solute carrier family 38 member 11)
- SLC5A1 (solute carrier family 5 member 1)
- SLC5A11 (solute carrier family 5 member 11)
- SMCP (sperm mitochondria associated cysteine rich protein)
- SPEM1 (spermatid maturation 1)
- ST6GALNAC1 (ST6 N-acetylgalactosaminide alpha-2,6-sialyltransferase 1)
- STRC (stereocilin)
- STYX (serine/threonine/tyrosine interacting protein)
- TAF7L (TATA-box binding protein associated factor 7 like)
- TBX21 (T-box transcription factor 21)
- TDRD12 (tudor domain containing 12)
- TEX22 (testis expressed 22)
- TMCO2 (transmembrane and coiled-coil domains 2)
- TMEM217 (transmembrane protein 217)
- TMEM221 (transmembrane protein 221)
- TMPRSS15 (transmembrane serine protease 15)
- TNFSF11 (TNF superfamily member 11)
- TNNI2 (troponin I2, fast skeletal type)
- TNNI3K (TNNI3 interacting kinase)
- TNP1 (transition protein 1)
- TNP2 (transition protein 2)
- TRIM38 (tripartite motif containing 38)
- TRIM75 (tripartite motif containing 75)
- TSLP (thymic stromal lymphopoietin)
- TSPAN32 (tetraspanin 32)
- TXNDC2 (thioredoxin domain containing 2)
- UPK2 (uroplakin 2)
- YY2 (YY2 transcription factor)
- ZXDA (zinc finger X-linked duplicated A)

Set: GSE145202 SH2B1adKO Mm Hypothalamus
Study: GSE145202
